Organism: Homo sapiens
Source: Enrichr library L1000 Kinase and GPCR Perturbations
Set type: genes differentially expressed after knockdown, knockout, mutation or overexpression of the named gene
Resource: https://clue.io/

Up-regulated or higher (300):
RNF40, RNF17, GNAS, TSC2, NEU2, CDC14A, TOP3B, MTNR1A, ZNF324, RBM26, CYLC1, H2AP, SLC20A2, ATP2B3, RPS16, CDADC1, FKRP, NCOA2, DCAF15, COQ8B, RAB40AL, SHCBP1L, HOXA2, CHD8, SOCS7,
GUCA1B, GPR12, INSL6, CARD14, PPIP5K1, APBB1, DNAAF8, DPF3, DYNC2LI1, CYP2U1, GSG1, HOXA3, PSEN2, PCNX2, RAD52, DNAI4, HCRTR2, CACNA1G, CHD3, NFATC4, ATPAF2, MED9, PIWIL2, CABP5, CNNM2,
RAB30, SEMA7A, LOC100129648, RSRC2, CRYGB, PMFBP1, H2BC11, HIC2, NIPAL3, STX12, DOCK9, CADM4, PHF14, PLAAT2, RPS3A, MECP2, CCDC106, CRTC1, DNAI1, ZNF696, STIM1, ANO2, ESRRG, ABCG4, C1orf35,
CSPP1, DRD2, SNTG2, GTF2F1, PDIA2, PGK2, RAN, MAGI1, AMBRA1, SCN2B, ACTL7A, LOC100131510, GLB1L, DDX24, GFRA2, PRKACA, SIRT4, SNX13, KLHL20, THRA, PCDHGA9, GAB1, ARHGAP28, CCDC33, GNAT1,
FAM153A, GABRR1, HEXIM1, PKN2, CCIN, RFPL3S, ALMS1, GOLGA6A, HIF1AN, SPACA1, TRIM62, MAP3K13, B3GAT3, ACVR1B, TIMM17B, PBOV1, TECPR2, ZBTB7A, MC3R, MSH3, TACR1, FARSA, DYM, SPTBN4, C8orf44,
PTCD3, EFCAB6, NOS1, SUPT7L, ZNF10, WDR33, FRS3, ZNF609, YTHDC1, RPL3, B3GALT1, APOBEC3F, OR2J2, FLJ20712, SEMA4F, SPHK2, RUNX2, NTN3, CLEC16A, GPR162, SP2, H2BC5, MED16, KCNH4, HSD17B3,
TBL2, SLC35A2, MAU2, PER2, PRRC2C, RPS7, TTC9, KLF12, DYNC2I1, DRC3, TNPO2, DOP1B, GP5, RAB40A, ASAP3, GJA9, ASTN2, NAA40, ERICH1, TRPM3, ANKMY1, LINC00115, IGSF9B, TNR, UBOX5,
PKM, NEUROD4, ZNF764, USP2, SNAPC3, KCNC2, VEZT, EIF4G3, MINK1, URB1, SRRM1, EMC1, SPATA6, ZMYND10, SUGP1, GRIN2C, C14ORF56, SENP3, ROM1, RANBP3, BTBD18, HIGD1B, NR5A1, NAA60, BAZ2A,
AMH, SMPD1, NELFA, S100G, DUSP21, VENTX, PPFIA3, SLC9A5, ZNF174, PLCH2, PPP5C, SLC4A5, ABI3BP, SIGLEC8, ARL3, TSKS, KIAA0319L, TRIM3, SSTR4, RPL13A, PPP1R13B, SYNJ1, EPHA3, PDE6A, USP5,
PCDH11X, AMACR, LRCH1, DNAJC16, RCVRN, SPATA7, SMCP, CDKN2D, CHST10, NBEA, ARHGEF11, DENND2A, GRK4, ZNF254, KPNA5, NKX2-5, MAPK8IP3, CHST8, NOL12, LINC01711, DNAL4, SLC35F6, PDHA2, SRSF11, IFT74,
LINC01587, GPX5, CEP164, AURKC, FAM162A, HAPLN2, PRDM5, PICK1, NGDN, CC2D1A, CRHR1, PRPS1L1, RPS28, SCAPER, VPS11, NRIP2, ZSWIM1, ODR4, SCNN1D, AQP6, KLHL28, SIK2, UTP3, NR2E3, SLC11A2,
CNOT4, SMG6, VDAC1, SLC2A11, CPLANE1, KATNIP, ZZEF1, RPL11, GBX1, TRMT1L, POLR2A, ESS2, GTPBP1, ATP13A1, PCGF1, ZBTB40, FAM168A, TMED1, ARHGEF15, NFX1, IL5RA, MAPRE3, DCAF4, KLHL35, PIN1P1

Down-regulated or lower (300):
GSK3A, SH3PXD2A, S100A5, MIP, OR2H2, RPL7, CENPE, NECAP2, SPOUT1, H4C6, BMP2K, NSUN7, HES2, LBX1, DTX2P1-UPK3BP1-PMS2P11, PLEKHG3, SCLY, NPAT, GPR173, PCDHA3, KNL1, PPARA, BMP6, ATP1B4, LDB3,
YWHAH-AS1, SCAND2P, CBL, AVPR1A, NF2, PTPRJ, INHBC, OCM2, APAF1, KRTAP9-9, ACTN2, BTF3, USH2A, PGAM2, ITGB1, GGTLC2, MYF6, FBXO4, RPL5, ULK4, CACNB1, KRTAP1-3, TPT1P8, LOC644450, MKRN2,
CACNG1, ASIC2, LOC100130331, PMCH, ADAMTS6, PDLIM5, CEP15, TPM3, MTMR8, GSN-AS1, CLSPN, UTS2, ZNF460, MYH6, FBXO40, DGKE, MAGOH2P, PLA2G2E, SMG7-AS1, GOLGA8G, LATS1, CDH20, MYOZ3, ZNF235, ZNF80,
PPP1R3A, HAO2, OPN1SW, PDGFB, NUP88, TPT1, ATAD5, CACNG5, ZNF549, SGCA, ADCY2, KRT35, GJD2, CNTN5, IFNG, TRMO, RAB21, WASHC5, SLC5A4, CAV3, MYL3, ART1, MYCNOS, CLDN14, GARNL3,
ENOPH1, CFAP46, IL9R, SYNPO2L, MYRF, NDUFAF5, KRT76, RPL10A, PYGM, HRH3, KCNH6, EDA, MYOZ2, MASP1, ADAMTS20, STK25, CNKSR2, LRRC37BP1, ARPC2, MYOZ1, MYF5, TRIM15, TSPAN2, RPL15, RBP3,
ZMYM6, F2RL3, APOBEC2, TAS2R16, LRIT1, TRADD, GAN, SPRYD7, PTPN11, ALX3, LOC100505960, ANK1, HNRNPA3P1, PMCHL1, GPATCH2L, RIPPLY3, MEX3D, IGHG1, GJA8, DDR1-DT, PHF2, ZNF41, TAS2R13, RPL3L, CDKN2A-AS1,
SLC38A2, HLA-DRB6, LAP3, POU4F3, PCDHGB6, RFPL1, CYCS, OR2W1, RPL29, POLG, COL19A1, VHL, CEMP1, MAP4K5, SSTR1, ANKEF1, SIGLEC7, GNAT2, CCNI, GLRA3, SYNGR4, TBL1Y, LOC100130741, FGF23, DRD3,
RAD21L1, GUCY2F, MLNR, E2F4, OR7E87P, LIM2, MGAT1, TAS2R8, ZNF682, CRYGC, COX6A2, TBX6, PPEF2, LINS1, KDSR, LOC57399, DKFZP434A062, SLC5A5, ATP2A1, ALDOAP2, AP4E1, MATN1, TXNRD1, KCNH1, TRPV5,
SLC30A5, FRMD1, LOC400084, XIST, RRAGA, UPK3A, ADAM18, F11, FAM224A, CHRNA2, IL16, ZNF276, HAND2, TEX13B, EEF1B2, PSD, KRTAP4-7, G3BP1, PRKCA, GABRQ, CRHR2, GSTT4, SMIM2, KIAA0319, CFAP68,
HLA-DOA, SSX7, MRPS18C, GNPTAB, SNX29P2, SOX1, RAD51B, PCDHB8, RPL35, AKIRIN2-AS1, ANKRD36BP2, RBM19, UCP1, H3C11, SOX14, AGBL3, RTEL1, LIMD1, MYOM2, GHRH, CRYGD, RPL4, DELEC1, TCAP, RAB3B,
GALR2, NRAP, HMGB1, LRTM1, CPNE7, KSR1, UBE2D4, PCDHA2, CRYGA, TMEM156, OR1E1, CASQ1, SLC25A30, EPM2A, TACR2, RPS9, DPH5, TRIM10, ZNF208, GRAP, H4C13, CASR, NYX, RPL12, PPIF,
SPTB, ZNF355P, SGCD, MROH9, PRDM9, CACNA1S, CATR1, SRY, TAS2R4, PTGIS, IDI2-AS1, PMS2P1, CCR5, MPPED1, POU4F2, DCLK2, DOC2B, ID2B, TAAR5, SLC22A7, MYH7, TRDN, SMYD3, TACR3, LOC100130354

Set: STK25 knockdown 96h MCF7
